# MGS476 Human male age84y vast lat post 4h resistance training v pre training GSE28422

Organism: Homo sapiens
Source: Enrichr library SysMyo Muscle Gene Sets
Set type: genes differentially expressed in disease samples or models against controls
Resource: http://sys-myo.rhcloud.com/

Down-regulated or lower (133):
AADAT, AATF, ABAT, ACVR2B, ALDH8A1, AP000696.2, ARRDC2, ASPRV1, AVIL, BATF2, BCAS2, BTBD16, C21orf58, CD1D, CEBPB, CEBPD, CEP192, CFAP53, CHODL, CIART, COL7A1, CPO, CTB-113P19.4, CTB-176F20.3, CTC-498M16.2,
CYP4X1, DAAM1, DDIT4, DDX10, DENND2C, DICER1-AS1, DIPK1A, DTNBP1, ENC1, F3, FAM13A-AS1, FBXL14, FIGN, FIRRM, FLACC1, GAB1, GADD45G, GPR83, GUSBP1, HOXA11-AS, HS3ST5, IGSF9B, JUN, KB-1460A1.5, KCNMA1-AS1,
KLF4, LBX1-AS1, LEAP2, LINC01341, LRRC17, LRRC66, LY6G5C, LYG1, LYG2, MANBA, MFSD8, MND1, MYO5C, NDRG3, NEDD9, NFKBIA, NFKBIE, NFXL1, NINL, NPR2, NR1D1, NR1D2, NUP210, OLFML1, OSR1,
OVGP1, PAAF1, PAGE4, PALD1, PARS2, PAX3, PER1, PIK3C2B, PLEKHF1, POC5, PPM1F, PRKRIP1, PUS7L, PWWP3B, RNPC3, RP11-119F7.5, RP11-131L12.4, RP11-244O19.1, RP11-296O14.3, RP11-408A13.4, RP11-416N2.4, RP11-442G21.2, RP11-981G7.6, RUSC1, SBK1,
SEMA6D, SIRT4, SLA2, SLC18B1, SLC35B3, SLC46A3, SLC7A9, SLX4IP, SMARCD2, SNAPC1, SNX30, SPAG8, SPOP, SPSB4, SSX5, STX18-AS1, TEF, TESK2, TLR5, TRIM45, TRIP6, TTTY10, WNT5A, ZBTB37, ZFHX4,
ZMAT5, ZMYND8, ZNF204P, ZNF251, ZNF296, ZNF519, ZNF618, ZNF862

Study: GSE28422
